Organism: Mus musculus
Source: Enrichr library TF Perturbations Followed by Expression
Set type: genes differentially expressed after knockdown, knockout, mutation or overexpression of the named gene
Resource: http://www.ncbi.nlm.nih.gov/geo/

Up-regulated or higher (284):
Abhd4, Acadm, Aco2, Adprhl1, Agbl4, Akr1a1, Alcam, Apoe, Arhgap36, Arhgdia, Arpc3, Asb11, Atp5f1b, Atp5mc1, Atp5mc3, Atp5mf, Atp5po, Atp6v0e, Azin1, B2m, Bex3, Bhlhb9, Bmp4, Calr, Ccnd1,
Ccng1, Cd226, Cd24a, Cd81, Cdc34, Cdh2, Cdkn1a, Cdkn1c, Cfl1, Chchd10, Chchd2, Cimip2a, Cited2, Ckmt2, Coq8a, Cox14, Cox19, Cox4i1, Cox6a1, Cox6b1, Cox7a2, Cox8a, COX8BP, Coxfa4, Crip2,
Ctsa, Ctsd, Dag1, Dapl1, Dbi, Dcn, Ddb1, Dhrs7c, Dmxl2, Dpt, Dpysl3, Dsp, E2f8, Ech1, Edf1, Eef1a1, Eif5a, Ephx1, Ephx2, Eprs1, Esx1, Etfb, F8a, Fabp3, Fau,
Fen1, Fgfbp1, Fhod3, Fth1, Gabarap, Garin1b, Gga2, Gja1, Glrx5, Gnai2, GNAS-AS1, Gnb2, Gng5, Gpam, Gpr160, Gpx1, Gpx3, Gpx4, Grina, Grn, Grpel1, Gsk3a, Gstm2, H1f2, H1f9,
H2az1, H2bc13, H2bc4, Hadh, Hif1a, Higd2a, Hnrnpul1, Hsd17b1, Hsp90aa1, Hsp90ab1, Icam5, Idh2, Idnk, Ier3, Ifi27, Ifitm2, Ifitm3, Ifngr2, Insig1, Iscu, Itm2b, Itm2c, Jpt1, Kcnj11, Kifc2,
Lamp1, Laptm4a, Laptm4b, Lclat1, Ldhb, Lgals1, Lmtk3, Lonp1, Lpl, Lrrc2, Lsm3, Ly6d, Lypd4, Map1lc3a, Mapk11, Mdh1, Mfge8, Mgst3, Micos10, Mmp2, Mpc1, Mrpl12, Mt3, Psap, Mybpc3,
Myl1, Naa38, Ndst3, Ndufa1, Ndufa3, Ndufa6, Ndufa7, Ndufs7, Nedd8, Hrg, Ntn4, Oaz1, Osbp, Pabpn1, Pcbp1, Pcdhga10, Pcolce, Pcp4, Pebp1, Perp, Pgam1, Ggt1, Pkp1, Plekhg2, Plin2,
Plin3, Pln, Polr2k, Polrmt, Pou2f2, Ppia, Ppib, Ppp1ca, Ppp1r14c, Ppp1r1a, Prdx1, Prdx5, Prdx6, Prickle1, Prkaca, Prkar1a, Prpf19, Psmd8, Psme1, Ptgds, Ptma, Ptn, Rab5c, Ralgps1, Reep5,
Rgs3, Rhob, Ribc2, Rpl10a, Rpl13a, Rpl18a, Rpl19, Rpl28, Rpl32, Rpl7a, Rplp0, Rplp1, Rplp2, Rps11, Rps12, Rps2, Rps27l, Rps5, Rsl24d1, S100a1, S100a11, S100a4, Satb2, Cd36, Sel1l3,
Selenop, Sem1, Sema3f, Serinc3, Serpinf2, Serpini2, Sfrp2, Sgca, Slc12a8, Slc25a5, Slc2a2, Slc35f5, Slc6a6, Smcp, Snhg10, Sparc, Spmip9, Sprn, Sprr1a, Sptan1, Sptbn1, Sqstm1, Ss18l1, St6galnac2, Stk36,
Stmn1, Stx16, Sulf2, Sumo2, Tagln3, Tax1bp3, Tceal9, Tcerg1l, Tcf7l2, Tdrd12, Tecr, Tecrl, Timm8b, Tle5, Tma7, Tmco1, Tmem234, Tmem50a, Tnni1, Tnni3, Tomm6, Trap1, Tspan33, Ttc7b, Tubb2b,
Ubc, Uba52, Ubxn1, Uqcr10, Uqcrb, Vim, Xcl1, Zmynd10, Zscan20

Down-regulated or lower (219):
Adam9, Egln1, Ndrg2, Pip4k2c, Actn1, Tsr3, Acta2, Zc3h3, Slmap, Myadm, Snx17, Nppa, Chrnb4, Dusp1, Picalm, Plod2, Casq2, Tpi1, Sec61g, Egln3, Rpl35a, Ssr3, Slc38a2, Tcap, Dnali1,
Cfl2, Ppme1, Arl3, Serpine1, Hbegf, Rnf217, Scg3, Ndufc1, Ddr1, Romo1, Myl9, Thbs1, Efhd2, Popdc2, Popdc1, Csrp1, Nr4a1, Gadd45g, Gask1b, Myl7, Msn, Fkbp1a, Loxl2, Pdzk1, Scn5a,
Pmpcb, Kctd9, Hspb6, Flna, Arhgef39, Srl, Ankrd23, Tpm1, Cnn1, Pigq, Neat1, Asb2, Mcam, Pgk1, Rhoq, Fabp5, Asah1, Lims2, Prmt8, Fez2, Tgfb3, Hmgcs1, Trpv6, Vps11, Timp1,
G0s2, Myl3, Rexo2, Krt19, Nr1d2, Tgfb1i1, Actg2, Pdlim5, Ndufa5, Zc3h6, Actc1, Nup37, Fhl2, Ero1a, Hk2, Srf, Svil, P4ha1, Sh3bgrl, Vegfa, Tuba4a, Krtap5-1, Myoz2, Col5a2, Myl4,
Spcs3, Des, Rpl34, Col6a2, Inpp5a, Hnrnpa0, Krtcap2, Mrpl23, Tgm2, Bri3, Nrp1, Obscn, Tmem126a, Pdlim7, Egr1, Casq1, Ldb3, Rpl35, Tagln, Vamp3, Sh3bgr, Ndrg4, Bmf, Myom2, Cav3,
Nr0b1, Klc2, Mylk3, Ndufb6, Xirp1, Flnb, Myh6, Rasl11b, Fstl1, Itgb1bp2, Lrp3, Lox, Ccl24, Lmod2, Tuba1a, Ckm, Hmx1, Pdcl3, Oat, Slc16a1, Bag2, Ndufv2, Cd200, Ehd4, Cstb,
Fhl1, Arl1, Hcfc1r1, Myom1, Cd248, Rpl14, Tnnc1, Csrp3, Igfbp2, Synpo2l, Map2k1, Fbxo16, Mb, Fhl3, Adam28, Postn, Rcan1, Ccn2, Krt18, Actn4, Ndufa2, Acsf3, Nppb, Myh7, Myl2,
Dstn, Elof1, Shb, Acta1, Hes1, Cnn2, Amotl2, Pde6a, Ccn1, Tpm4, Rpl3, Bhlhe40, Tjp1, Hacd1, Ankrd1, Pkp2, Serpinh1, Rbpms2, Phlda1, Camk2g, Myl6, Nexn, Bnip3, Ercc5, Rbp3,
Atp2a2, Smarcd3, Snhg6, Jph2, Slc2a1, Col4a1, Mettl9, Smpx, Cyb5a, Actn2, Slc16a3, Tpm2, Fam162a, Col1a1, Csrp2, Ccn4, Ilk, Mgat4d, Sftpd

Set: SRF MUT MOUSE GSE3181 CREEDSID GENE 851
Study: GSE3181
